Organism: Homo sapiens
Source: Enrichr library RummaGEO DrugPerturbations 2025
Set type: genes differentially expressed after treatment with a drug or compound
Resource: https://rummageo.com/

Up-regulated or higher (805):
AARS1 ABL1 ABLIM2 ABRAXAS2 ABTB1 ACAP2 ACBD3 ACOX3 ACTR1A ADAM19 ADAM9 ADAMTS7 ADAMTSL3 ADGRG6 ADM ADM2 ADPRHL1 AGBL5 AGGF1 AGPAT1 AGPAT4 AGTPBP1 AIMP1 ALDH4A1 AMDHD1
AMER1 ANGEL2 ANKRD1 ANKRD36B AP5S1 APOE APOL1 APOL2 APOL3 ARL11 ARL17B ARL4C ARPC4-TTLL3 ARPC5 ARSJ ASB8 ASS1 ATF4 ATF6B ATG7 ATOX1 ATP2B4 ATXN3 AXDND1 BABAM2
BACC1 BASP1 BCAR1 BCAS3 BCCIP BDH1 BDH2 BDNF BLCAP BLZF1 BOD1L1 BRD1 BRK1 BTN2A2 BTN3A1 BTN3A2 BTN3A3 C10orf143 C10orf88 C17orf114 C1orf167 C22orf39 C2orf76 C4orf17 C5orf24
C9orf85 CACUL1 CALCOCO1 CALHM3 CAMSAP2 CAPZB CARD16 CARD19 CASZ1 CCDC102A CCDC146 CCDC167 CCDC174 CCDC180 CCDC181 CCDC28B CCDC9B CD40 CDC26 CDK15 CDNF CENPC CERK CFAP206 CFAP43
CFAP45 CHST7 CIMIP6 CITED4 CLIP2 CLN5 CLSTN1 CNNM2 COA5 COG4 COG8 COL18A1 COL6A1 COL6A2 COLGALT1 CORO2B CORO7-PAM16 COX15 CPEB2 CPEB3 CPNE1 CPNE7 CPQ CPT1A CRACDL
CRAT CREB3L3 CREBRF CREG1 CRTAC1 CRYGS CRYZL1 CSAD CSF1 CSNK2A2 CSRNP1 CST7 CTBP2 CTIF CTTNBP2NL CUEDC2 CUL4B CUL7 CYP1A1 CYTH4 DAG1 DCAF10 DCAF16 DCAF6 DCAF8
DCN DDIT4 DDX17 DDX18 DDX27 DDX41 DEDD DHDDS DHRS7B DHX38 DHX57 DHX58 DIAPH2 DISC1 DMD DNAAF4 DNAJB12 DNAJC15 DNM1 DNMT3B DOCK1 DOCK10 DOK7 DPH3 DPH7
DPM3 DPYSL3 DSTYK DTD1 DUS2 DUSP10 DUSP9 DYNC1I1 DYSF EAF1 ECPAS EDF1 EDIL3 EFHB EHBP1 EIF4A2 ELAVL2 ELF2 ELL2 ELOB ELOVL2 EMC1 EMC3 EML2 EMSY
ENG ENTPD7 EOGT EPCIP ERGIC3 ERLIN2 ERVMER34-1 ESF1 ESS2 ETAA1 ETFB ETNK2 EXOC3L4 EXOSC1 EZH1 FAM110A FAM114A2 FAM193B FAM228B FAM25G FAM43A FAM50B FBF1 FBXL16 FBXL2
FGFR3 FHIP2A FKBP10 FKTN FLACC1 FLG FLNA FLNC FLRT2 FLT1 FLYWCH1 FNBP1 FOXD1 FOXL2 FOXO3 FOXP1 FRS2 FSCN1 FTO FUBP3 FYTTD1 FZD2 GALNT17 GALP GBGT1
GBP1 GHDC GJA3 GLT8D1 GMEB1 GNA13 GNAI2 GNG4 GON4L GORAB GPATCH2 GPATCH3 GPHRB GPR176 GPSM1 GRID1 GRK4 GSTM4 GTF3C4 GTF3C5 GTPBP1 H2AC4 H2AC7 H2BC4 H3-3B
H3C13 H3C7 H4C15 HADHA HAUS2 HAVCR2 HCFC1R1 HDAC1 HDAC6 HECA HERPUD1 HHLA1 HIVEP3 HLA-B HLA-C HMGA2 HPS4 HRH4 HSD17B8 HSPG2 IDH3B IER2 IER5L IFI44 IFIT1
IFIT2 IFIT3 IFITM1 IFT38 IFT43 IGF2BP2 IGSF8 IKZF5 IL11RA IL12RB1 IL17RC INIP INPP4B INTU IP6K1 IQCB1 IQSEC1 ISG20L2 ITGA5 ITPA JAGN1 JAKMIP3 JARID2 JMJD1C KBTBD4
KCNAB2 KCNF1 KIAA1671 KIF20B KIF3C KIFAP3 KIRREL1 KLF7 KLHL20 KLHL35 L3MBTL1 LACC1 LACTB LAMC1 LANCL1 LAP3 LASP1 LAYN LCA5 LDHD LEPROT LHFPL5 LHX1 LIMD2 LLGL1
LMAN2 LMNA LOC102724428 LRRC32 LRSAM1 LUZP1 LVRN LZTFL1 LZTR1 LZTS1 MAGED2 MAGI1 MAMDC2 MAML1 MAML3 MAP1LC3B MAP4 MAP9 MAPK8IP2 MAPKAPK2 MAPKBP1 MARVELD1 MCL1 MCRIP1 MEAK7
MECOM MED12 MED22 MED8 MEF2D METRN MFAP2 MFAP3 MGA MGAT5B MGME1 MGST3 MIA3 MINK1 MKKS MKNK1 MMP17 MMRN2 MOGAT1 MOGAT3 MORF4L1 MRC2 MRFAP1L1 MRPS21 MRRF
MSR1 MTHFSD MTIF3 MTX3 MXD4 MYH9 MYL9 N4BP2L2 NAA35 NAA80 NANOS1 NAV1 NBPF11 NBPF12 NBPF19 NCDN NDRG3 NDST1 NDUFS2 NDUFV3 NEK11 NEK5 NELFA NELFB NETO2
NEUROG2 NFAT5 NID1 NIPSNAP3A NISCH NKX3-2 NLN NLRP10 NMD3 NMNAT1 NOTCH2NLC NOTUM NPHP3 NPHP4 NPIPB4 NRCAM NRTN NSFL1C NTNG2 NUMA1 NUMB NUP214 NXNL2 OARD1 ODAD4
ODAPH OGFR OPHN1 OR2A42 OR2B6 OR52E4 OSBPL6 OSR2 OTUD1 OTUD7B OTX1 OXSM P2RX6 P4HA3 PABPC1 PACS1 PAIP2B PCBD2 PCDH7 PCYOX1L PDCD4 PDE6A PDHB PDPK1 PDPR
PDZD4 PDZD7 PDZD8 PEA15 PEF1 PFKM PHETA1 PHF6 PHF7 PHLDB2 PHPT1 PIAS3 PIGT PIK3R1 PINK1 PLA2G15 PLAC1 PLCD4 PLCG2 PLCL1 PLEKHF1 PLEKHO2 PLEKHS1 PLIN1 PLOD1
PLPP6 PLPPR2 PNPLA3 POLR3F POMT1 POPDC3 PPIP5K1 PPP1R11 PPP2R2D PPWD1 PRCC PRICKLE1 PRKAB2 PRKD2 PRKN PRMT7 PROB1 PRPF6 PRR15 PRRC2B PSG4 PSMA4 PSMB7 PSMB8 PSMB9
PSMD5 PTAR1 PTGER4 PTGES2 PTGR2 PTPDC1 PTPN18 PTPRA PTTG1IP QARS1 QKI QRICH1 RAB13 RAB24 RAB33B RAB4A RADX RAG1 RASAL2 RASGRF1 RBCK1 RBFOX2 RBM15 RBM5 RBSN
RCOR3 RFXAP RGS20 RIOX2 RMND5A RNASE3 RNF14 RNF149 RNF20 RNF38 RNF5 RNPEP ROBO1 RPAP2 RPL36A RPL39L RPL4 RPS14 RPS6KC1 RPS6KL1 RPUSD3 RRBP1 RSAD2 RTF2 RTL10
RTL6 RUFY2 RUNX2 RXRB S1PR5 SAXO5 SBF2 SCGB1D1 SDCBP SEC14L2 SEC24C SEC31A SEMA7A SENP7 SERINC3 SERPINI1 SERTAD4 SETD1B SETD2 SETD5 SETDB1 SF3B2 SFXN3 SH3BP4 SH3BP5L
SH3PXD2B SH3TC1 SHISA5 SIX1 SKIC2 SLC13A4 SLC15A3 SLC22A15 SLC25A38 SLC25A41 SLC25A53 SLC26A6 SLC2A6 SLC38A3 SLC39A1 SLC41A3 SLC44A2 SLITRK3 SLX4 SMG7 SMIM43 SMNDC1 SNAP47 SNAPC4 SNCG
SNRPN SNX8 SOCS2 SOX13 SOX9 SPATA17 SPATC1L SPNS1 SPOCK1 SPOUT1 SPRED3 SRGAP2 SRGAP2B SRGAP2C SSR2 STARD5 STARD9 STC2 STK10 STON1 STX18 STXBP6 SUFU SUPT6H SURF6
SWI5 SYNGAP1 SYNJ2BP SYNM SYT14 SZT2 TAB1 TAF11 TAF12 TAF9B TANK TATDN1 TATDN2 TBC1D17 TBC1D5 TBCK TCEA2 TCEANC2 TCF12 TCF25 TCF7L2 TCP11 TCTN3 TDP2 TENT5A
TERF2 TESMIN TET2 TFDP2 TFIP11 TGFB3 TGIF2 THBS3 THOC5 THSD1 THUMPD3 TLL1 TLR9 TM4SF1 TMEM115 TMEM130 TMEM17 TMEM205 TMEM208 TMEM255B TMEM43 TMEM44 TMEM65 TMEM82 TMUB2
TNFAIP2 TNIP3 TOPORS TOR1AIP1 TPM2 TPRG1L TPRN TREX1 TRIM32 TRIM52 TRIM74 TRMT10B TRMT1L TRMT44 TRNT1 TTBK2 TTC23 TTC7A TTF1 TTLL7 UACA UBE2E2 UBXN7 UCK1 UFC1
UGCG UNC13A UNC45A UPF2 UPF3B UQCC5 URM1 UTRN UVSSA VAMP2 VAMP4 VCL VHL VIPAS39 VIRMA VMA22 VPS28 VPS36 VPS72 WDR48 WDR59 WDR6 WHR1 WNT2B WNT6
XAF1 XCR1 XPC XRN2 XYLB YY1AP1 ZBED8 ZBTB38 ZBTB40 ZBTB5 ZC3H11A ZC3H7B ZCCHC24 ZDBF2 ZDHHC12 ZFC3H1 ZFP3 ZFP90 ZFYVE1 ZIC2 ZMIZ1 ZNF133 ZNF205 ZNF280B ZNF281
ZNF300 ZNF33B ZNF345 ZNF350 ZNF354A ZNF354C ZNF365 ZNF391 ZNF432 ZNF436 ZNF500 ZNF501 ZNF503 ZNF570 ZNF589 ZNF594 ZNF608 ZNF610 ZNF619 ZNF658 ZNF687 ZNF699 ZNF738 ZNF74 ZNF76
ZNF771 ZNF880 ZSCAN32 ZSWIM8 ZXDB

Down-regulated or lower (1512):
A1BG, ABCA12, ABCA3, ABCA4, ABCA8, ABCB11, ABCB8, ABCC3, ABCC9, ABCD3, ABHD8, ABTB2, ACACA, ACAD8, ACADVL, ACER3, ACSL3, ACSL5, ACTR3B, ACTR5, ACVR1B, ADGRF5, ADGRL3, ADH1C, ADNP2,
ADORA1, ADRA2A, AEN, AFG3L2, AGMAT, AGR3, AHCYL2, AHR, AHRR, AKAP5, AKIP1, AKR1B10, AKR1B15, AKR1C2, AKT1, ALDH1L2, ALDOC, ALKBH5, ALOX15B, ALOXE3, ALPK3, AMER3, AMN, AMT, ANGPTL4,
ANKFY1, ANKH, ANKIB1, ANKK1, ANKRD37, ANKRD40, ANKRD46, ANKRD6, ANKRD65, ANKRD7, ANKRD9, ANKZF1, ANO6, ANTXRL, AOC2, AP1S1, AP2A2, AP3D1, AP5M1, APAF1, APCDD1, APEX1, APLP2, APOH, AQP7,
ARFIP2, ARHGAP20, ARHGAP42, ARHGAP44, ARHGAP45, ARHGEF38, ARID4A, ARID5A, ARMC7, ARPC1A, ARPC3, ARSH, ARVCF, ASAH2B, ASPDH, ASPH, ASRGL1, ATAD3B, ATAT1, ATF5, ATG14, ATG16L1, ATG2B, ATP10A, ATP11A,
ATP13A4, ATP1A4, ATP5F1A, ATP5MF-PTCD1, ATP5MJ, ATP6V0A2, ATP9B, ATPSCKMT, AVL9, AVPR1B, AZGP1, B3GALT5, B3GAT1, B3GNT4, B3GNT6, B3GNT8, B4GALT2, B4GALT6, BAG5, BAHD1, BATF3, BBOX1, BCAP29, BCKDK, BCL11B,
BCL2L10, BCL2L14, BCL2L15, BCL6, BCL7B, BEGAIN, BEND5, BEX5, BHLHE41, BLOC1S1, BLVRA, BNIP3, BNIP3L, BPGM, BPIFA1, BPNT1, BPNT2, BRAF, BRF1, BRI3BP, BRINP1, BRINP2, BRIX1, BRME1, BRMS1L,
BRSK1, BTBD10, BTBD2, BTBD3, BTBD6, BTBD7, BTC, BTG2, BUB1B-PAK6, C11orf24, C11orf58, C11orf96, C12orf43, C15orf62, C17orf107, C17orf75, C1GALT1, C1R, C2CD4B, C2CD5, C3orf80, C8orf34, C9orf152, CA8, CACNA1B,
CACNA1E, CACNA2D2, CACNA2D3, CADM4, CADPS2, CAMK1D, CAMK2B, CAMK2N2, CAND2, CAPN13, CAPZA2, CARD6, CARMIL1, CARMIL3, CASK, CASR, CCDC120, CCDC127, CCDC47, CCDC68, CCDC71L, CCDC8, CCDC85A, CCDC88C, CCM2,
CCND1, CCNE1, CCNI, CCNJL, CCNK, CCZ1B, CD2AP, CD63, CD81, CDC42BPB, CDC42EP3, CDH19, CDH24, CDHR1, CDIP1, CDK13, CDK2AP2, CDK8, CDKL2, CDKN2B, CEACAM1, CEACAM21, CEACAM4, CEACAM5, CEACAM6,
CEACAM7, CEBPA, CEBPD, CELF1, CELF4, CEP170B, CEP250, CEP41, CEP72, CES1, CFAP20DC, CFAP418, CFAP92, CFAP96, CFL2, CFTR, CGRRF1, CH25H, CHCT1, CHDH, CHI3L2, CHIA, CHLSN, CHORDC1, CHST1,
CHUK, CHURC1-FNTB, CIAO1, CIB2, CISD2, CKMT1A, CLBA1, CLDN12, CLEC12A, CLEC20A, CLIC6, CLIP1, CLPTM1L, CMBL, CMPK1, CNDP2, CNKSR3, CNTD1, COA8, COBL, COL14A1, COL17A1, COL22A1, COL28A1, COL6A5,
COL9A2, COPG2, COQ7, COX11, COX6A1, COXFA4L3, CP, CPA6, CPAMD8, CPEB1, CPLX1, CPOX, CPSF2, CPSF4, CR2, CRACR2A, CRCP, CREBL2, CRISP2, CRKL, CRYM, CSF3R, CSNK1G2, CSTA, CTSC,
CUEDC1, CWC15, CXCL17, CXCL5, CYCS, CYP24A1, CYP27A1, CYP2B6, CYP2C18, CYP4F22, CYP51A1, CYREN, CYSTM1, CYTH3, DAAM1, DAAM2, DCAKD, DCBLD1, DCK, DCPH1, DCXR, DDAH1, DDB2, DDHD1, DDIT4L,
DDN, DDR2, DDX23, DDX24, DDX3Y, DENND4C, DENND5A, DEPTOR, DERL3, DEUP1, DGAT1, DGKE, DGKH, DGLUCY, DHCR24, DHRS3, DHRS7, DHRS9, DHX40, DIPK2A, DLC1, DLL4, DMRT1, DMRTA1, DNAAF2,
DNAJB1, DNAJC12, DNAJC21, DNAJC5B, DNAJC5G, DNALI1, DNPEP, DOC2B, DOCK9, DOK5, DPEP2, DPP10, DPP4, DPY19L1, DRAM1, DROSHA, DSCAM, DSCAML1, DSEL, DTD2, DTX4, DUOX1, DUOX2, DUOXA1, DUOXA2,
DUS4L, DUSP3, DUSP6, DUSP7, DVL1, DYDC2, DYM, DYNLL2, DYNLT3, DYRK4, EBAG9, ECH1, EDA2R, EEA1, EEPD1, EFCC1, EFS, EIF1AY, EIF2AK1, EIF4E, EIF4E1B, EIF4G2, ELOC, ELP2, EMC10,
EMC9, EMG1, ENHO, ENO2, ENOPH1, ENOSF1, ENPP3, ENTPD5, EPB41L3, EPG5, EPHA4, EPHB4, EPHX3, EPOP, EREG, ERFE, ERFL, ERICH5, ERN2, ERO1A, ERP29, ESR1, ESYT2, EVL, EVX1,
EXOC3, EXOC5, EXTL3, F13A1, FAAP20, FADS2, FAHD2A, FAM117B, FAM120A, FAM162A, FAM174B, FAM184A, FAM20A, FAM220A, FAM221A, FAM222A, FAM234B, FAM3B, FAM91A1, FANCM, FAR1, FASN, FASTKD3, FBP1, FBRSL1,
FBXO34, FBXO4, FBXO6, FCGBP, FCGRT, FCHO2, FDFT1, FDX2, FDXR, FECH, FETUB, FEZF2, FGA, FGB, FGFBP1, FGG, FGL1, FIGNL2, FIS1, FKBP3, FKBP9, FLRT3, FLT3, FMN2, FMNL3,
FNDC5, FNIP2, FOCAD, FOLH1, FOXA2, FOXA3, FOXJ1, FOXK2, FOXN4, FREM1, FRY, FUT4, FUT8, FYRD1, FZD1, FZD9, G2E3, GAB2, GALC, GALE, GALK1, GALNT1, GALNT10, GALNT3, GALNT6,
GAS2L2, GATAD1, GATD1, GCG, GCH1, GCHFR, GCLC, GCNT4, GDF11, GDF15, GFPT1, GFRA2, GGA3, GGT6, GHRHR, GJB1, GJB5, GK, GLB1L2, GLIS3, GLS2, GLYATL1B, GMFB, GNA12, GNA14,
GNAO1, GNB2, GNGT2, GNPNAT1, GOLGA8B, GOLT1A, GOLT1B, GON7, GPC3, GPNMB, GPR137C, GPR156, GPR183, GPR19, GPR68, GPX2, GPX7, GRB14, GREB1, GREB1L, GRK5, GRM4, GRSF1, GSDMC, GSKIP,
GSR, GTF2E2, GTPBP10, GUCA2A, GUCD1, GUCY2D, GYS1, HABP2, HAL, HAS3, HAUS4, HAVCR1, HBQ1, HDAC9, HELT, HEMK2, HERPUD2, HES6, HEY1, HHATL, HHIP, HHIPL2, HIBADH, HID1, HIF1A,
HIF3A, HIGD1A, HILPDA, HIP1, HIPK2, HIPK3, HKDC1, HLA-DQA2, HLA-G, HLF, HNF1B, HNRNPC, HOMER2, HOOK2, HOOK3, HOXD13, HPGD, HPN, HRAS, HS3ST3A1, HS3ST5, HSD17B4, HSD17B6, HSD17B7, HSD3B7,
HTR3A, HUNK, ICAM2, ICAM4, ICE1, ICMT, IER3IP1, IFNGR1, IFT22, IGSF9B, IKBKB, IKZF3, IL17D, IL17RB, IL1R1, IL20RB, IL33R, IL37, IMMP2L, IMPA1, IMPACT, INKA2, INMT, INO80C, INPP5B,
INPP5D, INSIG2, INSR, INSYN1, INTS15, INTS8, IPCEF1, IQCC, IRF3, IRX6, ISCA2, ISOC1, ITGA2, ITGA2B, ITGA3, ITGB5, ITLN2, ITM2C, ITPKA, ITSN2, JADE3, JAKMIP1, JCAD, JKAMP, KANK3,
KAT5, KATNAL2, KBTBD11, KCNA3, KCNH8, KCNJ11, KCNJ15, KCNJ6, KCNK17, KCNN2, KCNQ3, KCNV1, KCTD12, KCTD2, KDM5D, KDR, KDSR, KHDRBS3, KIAA0753, KIAA1217, KICS2, KIF13B, KIF21A, KIF7, KISS1R,
KITLG, KLC1, KLF11, KLF5, KLHDC7A, KLHL13, KLHL23, KLHL32, KLHL42, KLHL8, KPTN, KRT13, KRT24, KRT3, KRT4, KRT6A, KRT78, KTN1, L2HGDH, LAMP3, LAMTOR5, LCLAT1, LCMT1, LCP2, LGALS3,
LGALSL, LGI2, LGR4, LHFPL1, LIFR, LIMK2, LIN7C, LIPT2, LMAN1, LMBR1, LMBRD2, LMO1, LOC102724023, LONP1, LONRF1, LONRF2, LOXL3, LPCAT1, LPIN2, LRAT, LRATD1, LRATD2, LRP12, LRP3, LRRC31,
LRRC37A3, LRRC45, LRRC61, LRRCC1, LRWD1, LSM1, LSM8, LTBP3, LTK, LY6D, LY96, LYPLA1, LYSET, M6PR, MAGEC1, MALL, MALRD1, MAML2, MAN1A1, MAN2A1, MAOB, MAP2K4, MAP3K9, MAP4K1, MAP4K5,
MAP6D1, MAPK1IP1L, MAPKAPK5, MAPT, MARCHF2, MARCHF6, MAT1A, MAX, MBD1, MBLAC1, MBOAT2, MCF2, MCM9, MCOLN2, MDFIC, MDH2, MDM2, MED10, MED21, MEF2A, METTL17, METTL24, METTL27, MEX3D, MFSD2A,
MFSD6L, MGAM, MGST1, MICAL2, MICALL2, MID1IP1, MIEN1, MIF4GD, MINDY4, MIOS, MKLN1, MLEC, MLF2, MMAB, MMP28, MNAT1, MOGAT2, MORC4, MPRIP, MPV17L, MPZL2, MREG, MRM2, MRPL14, MRPL16,
MRPL17, MRPL20, MRPL36, MRPL39, MRPL52, MRPL53, MRPL57, MRPS23, MRPS30, MRPS35, MSN, MSX2, MT1X, MTA1, MTERF1, MTHFD2L, MTMR12, MTMR3, MTPN, MTRR, MTUS1, MUC21, MUC4, MUSK, MXRA7,
MYB, MYBPH, MYCBP, MYO10, MYO19, MYO1B, MYO1G, MYO3A, MYO5A, MYOM2, MYRIP, NAA30, NADK2, NAGS, NALF2, NAMPT, NAP1L4, NAPG, NAPSA, NAT10, NCAN, NCOR2, NCR3LG1, NDP, NDRG1,
NDUFA2, NDUFA5, NDUFB1, NDUFS6, NDUFV2, NECAB2, NECTIN1, NEDD8, NEIL2, NELL1, NELL2, NEXMIF, NF1, NFKBIZ, NFYA, NGDN, NIM1K, NIN, NINJ2, NIPAL4, NIPBL, NIPSNAP2, NKAIN1, NKAIN3, NKX2-8,
NLGN4Y, NLRP12, NLRP6, NME4, NNT, NOVA1, NOXO1, NPC2, NPM2, NPRL3, NRDE2, NSUN2, NSUN7, NUDT14, NUDT8, NUP155, NUP210L, NUP42, NUP54, NUP58, NXF3, NYAP2, OAS3, OGDH, OGFOD3,
OLFM1, ONECUT1, ONECUT2, OSMR, OST4, OTUB2, OTULIN, OTULINL, OVGP1, OXCT1, P4HA1, P4HB, PAH, PAIP1, PAK4, PANX1, PAPOLA, PARP15, PCBD1, PCCA, PCCB, PCDHA4, PCDHAC1, PCDHAC2, PCDHB11,
PCDHB2, PCDHB3, PCDHGB1, PCDHGB5, PCOLCE, PDE4A, PDE6B, PDLIM1, PDPK1, PDZK1IP1, PEG10, PENK, PEPD, PEX12, PFKFB3, PFKFB4, PGAP4, PGBDF, PGK1, PGLYRP4, PHACTR3, PHC1, PHF21B, PI3, PIAS2,
PIGR, PIGX, PIK3C2A, PIK3C3, PIM2, PKP1, PLA1A, PLA2G4E, PLAAT1, PLAAT4, PLAT, PLCH1, PLEKHA3, PLEKHG4, PLEKHG4B, PLEKHJ1, PLLP, PLPBP, PLPPR1, PLPPR3, PMAIP1, PMPCB, PNMA3, PNMA6A, PNMA8A,
PNPLA8, POC1B, POC1B-GALNT4, POF1B, POLDIP2, POLG2, POLGARF, POLR2C, POLR2E, POLR2J, PON3, PPARG, PPBP, PPM1A, PPM1J, PPME1, PPP1R13B, PPP1R16B, PPP1R1B, PPP1R35, PPP1R36, PPP1R9A, PPP2CB, PPP2R2A, PPP2R5C,
PPP2R5E, PPP4R3A, PPY, PREB, PREX2, PRG2, PRKAA1, PRKAB1, PRKAR1B, PRKAR2B, PRKCQ, PRKRIP1, PRORP, PRR29, PRR36, PRRG4, PRRT1B, PRSS2, PRSS36, PRSS58, PSG3, PSG6, PSMA6, PSMC6, PSME2,
PSPC1, PTCD1, PTCHD4, PTGER2, PTGR3, PTHLH, PTK2B, PTPMT1, PTPN13, PTPN2, PTPRE, PTPRN, PYCR1, QPRT, RAB15, RAB1A, RAB21, RAB38, RAB3IP, RAB43, RAB5C, RABEP1, RADIL, RAI14, RAI2,
RALGAPA1, RANBP9, RAPGEF5, RASGEF1A, RASGRP1, RASL10B, RASSF7, RASSF8, RBAK-RBAKDN, RBBP8, RBFA, RBM33, RBPMS, RBPMS2, RCC1L, RDH10, RDH11, RELCH, RELN, REPIN1, RETREG1, RGMA, RGS17, RHNO1, RIC3,
RIMBP2, RIMKLA, RIMKLB, RIMS4, RLF, RMC1, RMP24, RNASE1, RNASE7, RNASEH1, RND2, RNF122, RNF138, RNF157, RNF166, RNF180, RNF181, RNF186, RNF19A, RNF227, RNF34, RNF41, ROCK1, RORA, RPAIN,
RPGR, RPH3AL, RPL17-C18orf32, RPL36AL, RPL37, RPP25, RPRD1A, RPS29, RPS4Y1, RPS6KA6, RRAD, RRAGA, RRAGD, RRM2B, RRN3, RSBN1L, RTN1, RTN4RL2, RTRAF, RTTN, S100A12, S100A13, S100A14, S100A2, S100A5,
S100A6, S100A8, S100A9, SACK1A, SALL3, SAMD4A, SARAF, SAV1, SAYSD1, SC5D, SCGB3A1, SCGB3A2, SCIN, SCMH1, SCOC, SCRIB, SDHA, SDHAF3, SDR16C5, SEC11C, SEC14L6, SEC23A, SEL1L, SELENON, SELENOP,
SEM1, SEMA3E, SEMA4A, SEMA4B, SEPTIN11, SEPTIN9, SERPINA4, SERPINB3, SERPINB4, SERPINB7, SERPIND1, SESN1, SESN3, SETD3, SFT2D1, SFTPA1, SFTPA2, SFTPB, SFTPC, SGK3, SGPP1, SH3GL2, SHE, SHF, SHH,
SHISAL2A, SHTN1, SIGLEC15, SIK3, SIM2, SIRAL1, SKAP2, SLC12A3, SLC15A2, SLC16A7, SLC19A2, SLC25A13, SLC25A33, SLC25A39, SLC25A4, SLC25A40, SLC26A5, SLC27A3, SLC28A3, SLC2A5, SLC34A2, SLC35B1, SLC35D4, SLC35E1, SLC37A3,
SLC37A4, SLC38A5, SLC39A3, SLC39A4, SLC39A6, SLC39A8, SLC40A1, SLC43A3, SLC44A4, SLC46A2, SLC48A1, SLC5A1, SLC5A7, SLC6A14, SLC6A3, SLC8B1, SLCO4C1, SLCO5A1, SLFN13, SLURP2, SMAD2, SMAD4, SMAGP, SMAP2, SMCO4,
SMIM15, SMIM19, SMIM21, SMPDL3A, SMTNL2, SNF8, SNORC, SNX13, SNX20, SNX25, SNX30, SOCS4, SORL1, SPAG1, SPATA18, SPATA7, SPCS2, SPDEF, SPINK1, SPINK2, SPINK5, SPMIP4, SPRED1, SPRING1, SPRR1A,
SPRR2D, SPRR2E, SPRR2F, SPRR2G, SPTA1, SPTB, SPTBN2, SPTSSB, SRD5A1, SRP54, SRSF12, SSPN, SSU72, ST6GALNAC1, STARD3NL, STAT4, STING1, STIP1, STK17A, STK33, STK39, STMP1, STOM, STRADB, STRN4,
STUM, STX1A, STYX, SUB1, SULT1C4, SUPT16H, SVIP, SYCE2, SYDE2, SYSRN, SYT3, SYT6, SYT9, SYTL2, SYTL3, TACC1, TACR1, TACR2, TAF13, TAMALIN, TAOK2, TAOK3, TAPT1, TARBP2, TARS1,
TBC1D16, TBC1D30, TBC1D3K, TBC1D9, TBL1Y, TBL2, TBX15, TCEA3, TCEAL2, TENM4, TENT4A, TERT, TES, TFCP2L1, TFPI2, TFR2, TFRC, TGFA, TGFBR3L, THUMPD1, THYN1, TIGD3, TIMM21, TIMP3, TLE5,
TLK1, TLNRD1, TM6SF1, TM7SF3, TM9SF2, TMCC2, TMED1, TMED2, TMEM121, TMEM139, TMEM168, TMEM171, TMEM185B, TMEM231, TMEM243, TMEM248, TMEM260, TMEM45B, TMEM52, TMEM54, TMEM70, TMSB15B, TMSB4Y, TMX1, TNFRSF10C,
TNFRSF1A, TNFSF12-TNFSF13, TNFSF9, TNMD, TNPO3, TOGARAM1, TOMM20L, TOR3A, TOX3, TP63, TPD52L2, TPGS2, TPI1, TPPP, TRABD2B, TRAM1, TRAPPC6B, TRAPPC8, TRIAP1, TRIL, TRIM24, TRIM4, TRIM43B, TRIM54, TRIM55,
TRIM9, TRIP11, TRMT112, TRMT61A, TRNP1, TRPC6, TRPV6, TRRAP, TSEN54, TSHZ1, TSPAN11, TSPAN13, TSPAN7, TSPAN8, TTC8, TUSC1, TWF1, TXNDC16, TXNDC17, TXNL1, TXNL4A, TYRO3, TYW1, UBE2D4, UBE2V2,
UBXN10, UCHL1, UCKL1, UGGT2, UGP2, UGT2B10, UMAD1, UMODL1, UNC119B, UNC13D, UNC5A, UNC5CL, UNG, UQCC2, URGCP, USP42, USP44, USP9Y, UTY, VAPA, VDR, VEGFA, VEGFB, VEPH1, VEZF1,
VEZT, VILL, VKORC1L1, VLDLR, VPS18, VPS26B, VPS37D, VPS41, VPS50, VSIG1, VSTM2L, VSTM4, VWA8, WDR45B, WDR70, WDR89, WDR91, WIPF2, WIPI2, WNK2, WNT5A, WSB1, XK, XRCC3, YBX2,
YKT6, YY1, ZBTB1, ZBTB2, ZBTB25, ZBTB35, ZBTB39, ZCCHC2, ZDHHC11, ZDHHC14, ZDHHC15, ZDHHC17, ZDHHC20, ZDHHC21, ZDHHC22, ZDHHC4, ZFP69B, ZFP82, ZFP92, ZFR, ZFY, ZFYVE21, ZGLP1, ZKSCAN2, ZNF114,
ZNF12, ZNF160, ZNF165, ZNF212, ZNF273, ZNF30, ZNF331, ZNF384, ZNF385B, ZNF398, ZNF470, ZNF541, ZNF562, ZNF622, ZNF629, ZNF655, ZNF664, ZNF678, ZNF696, ZNF706, ZNF714, ZNF727, ZNF736, ZNF746, ZNF750,
ZNF77, ZNF783, ZNF800, ZNF835, ZNF839, ZNF92, ZNRF2, ZP3, ZPLD1, ZSCAN21, ZSCAN25, ZSCAN5B

Set: GSE239844 6 V 0 CRIZOTINIB HUMAN
Study: GSE239844
